Organism: Rattus norvegicus
Source: Enrichr library DrugMatrix
Set type: genes differentially expressed in rat or human cells and tissues after a compound
Resource: https://ntp.niehs.nih.gov/drugmatrix/

Up-regulated or higher (297):
Acsl4, Ccl6, Psma5, Haao, Kmo, Trappc1, Usp18, Nme3, Asgr1, Lman1, Selenow, Gamt, Asgr2, Cyp1a2, Lamp1, RGD1564906, Aif1, Vtn, Mlycd, Psmb10, Clu, Mrps5, Apoa1, Pgap6, Nnt,
Irf7, Dcxr, Grpel1, Atp9b, Anp32a, Pgk1, Tsen34, Akap8l, Cdh1, Sts, Taldo1, Nfe2l2, Cib2, Mrpl43, Cdipt, Pgap2, Sft2d2, Psmb7, Papss2, Acads, Creg1, Psme2, Fcgrt, Ndufv2, Cd302,
Apcs, Rbbp7, Kdelr1, Oaf, HIST1H4B, Fam32a, Cnppd1, Acp2, Dnlz, Cyp2e1, Pigr, Adap2, Arap1, Slc22a7, Lrp1, Abcc6, Stmp1, Park7, C18h18orf32, LOC120101643, Eef2, Glul, Vegfa, Tst, HSD3B,
Psmb3, Lias, Csde1, Lipc, Tln2, Gnmt, Use1, Pxmp2, Atp5mc1, Acaa1b, Fbxw5, Apoa2, Cyb5a, Eif5, Ugdh, Galnt2, Acadvl, Serping1, Mrpl52, Echdc2, Ca5a, Copz1, Upb1, Mgat1, Tcea3,
Gchfr, Psma4, Slc22a18, Trir, Rnf19a, Stard10, Etf1, Tmem176a, Sult1e1, Macrod1, Cavin3, Itih3, Amigo3, Marchf6, Sdf2l1, Clta, Rnd2, Plekhb1, Psmd3, Fabp1, Acox2, Atp5f1c, C10h5orf15, Pdia3, Gsap,
Prodh1, Ndufa5, Sigmar1, Cyp2c22, Tpcn1, Ip6k1, Eci3, Shfl, Lypla1, Raly, Sdhb, Helz2, Proc, Aifm1, Ebpl, Akr1a1, Clybl, Tp53i13, Gckr, Rbp1, Osgin1, Ttn, Spp2, C3, Hadh,
Vamp4, Thap3, Srrm2, Sult2a1, Hmga2, Gcgr, Cyp2c6, Pccb, Oas1k, Pemt, Cox7b, Perp, Tpt1, Cela1, Rarres2, Fkbp11, Pon1, Apoa5, Son, Vps51, Serpini2, Nek9, Abi1, Lrp6, Katnbl1,
C1qb, Prph, Khk, Dynll2, Atp6v0b, Rab5if, Lcat, Ninj1, Cops4, Nop53, Pebp1, Abhd2, Decr1, Pecr, Ivd, Tmed9, Ssna1, Arl1, Arf5, Nit1, Cyp2a2, Guk1, Nr1h3, Shmt2, Ssr2,
Ctsh, Agxt2, Slc22a1, Isyna1, C13h1orf115, Prxl2b, Stac3, Ube2l6, Ddc, Cbs, Psmc4, Atp5f1a, Hdac1, Plpp3, Pacc1, Tacr1, Itih4, Acaa2, Cyp2f4, Puf60, Adhfe1, Hp, Bmp1, Snw1, Orm1,
Azgp1, Serpina3m, Adora3, Gc, Csrp1, Trappc6a, Scrn2, RGD1309362, Rpl10a, Immt, Fbxo9, Ftcd, Diaph1, Napa, Abhd8, Bckdhb, Cd74, Abcb11, Lamtor2, LOC364802, Pxmp4, Ubl4a, Isoc2b, Srd5a1, Dnpep,
Lrpap1, Atp5mf, Nudt16l1, Stt3b, Nipsnap3a, Rpl6, Psme1, Slc25a30, Mbd3, Hspa8, Psmd4, Copb2, Hsd17b6, Carhsp1, Mrps35, Mrpl32, Sec11a, Tbca, Dus1l, Iah1, Rpl10, Ldhal1, Pmpca, Map2k5, Churc1,
Sdf4, Ethe1, Acadl, Cxcl12, Gpat4, Hmgn1, Asic3, Gjb1, Atp5f1d, Exosc5, Plbd2, Cmtr1, Mpnd, Rpsa, Abat, Slc66a2, Cyp3a23-3a1, Tmem205, Cyp3a18, Ndufs7, Lhpp, Bsg

Down-regulated or lower (303):
Dapk1, Stmn1, Ppp1r3c, Cd14, Acly, Fmo3, Ephx1, Stradb, Tm4sf4, P4hb, Egfr, Slco1a1, Selenof, Ctsc, Icam1, Uox, Gbe1, Cdh17, Sumo3, Pbld1, Dhtkd1, Slc25a3, Tmbim6, Zfp354a, Arl6ip5,
Nptxr, Tfrc, Mfsd2a, Tsku, Rps3a, Degs1, Grhpr, Lamtor1, Clcn1, Eef1b2, Pmvk, Tfg, Anp32e, Gnpnat1, Ppp4r3a, Serpina10, Gclm, Pcbp1, Rida, Akr1d1, Cdv3l1, Rps11, Avpr1a, Slc39a4, Klf6,
Zfp36, Usp3, Rpl29, Mcrip2, Psma2, Depp1, Ttc13, Herpud1, Srm, Sar1b, Sert1, Slc2a2, Ebp, Srsf5, Atp5mc2, SULT1C1, Ugt2b15, Rps19, Pah, Psmd2, Cth, Mal2, Gk, Kmt2b, Mrfap1,
Rps17, Zfp36l1, Bzw1, Cfi, Eif2s2, Fh, Apoc1, G6pc1, Txn1, Cyp4f6, Otc, Msrb1, Ppcs, Mtarc2, Fetub, Canx, Nedd8, Sult1a1, Acadm, Prodh2, Tcp1, Havcr1, Popdc2, C5h1orf210, Stbd1,
Ube2b, LOC685548, Hspb8, Hacd2, Cpb2, Gars1, Mtor, Phb2, Pon2, Dpyd, Rpl39, Rack1, Hnrnpm, Slpi, Btf3, Rmnd5a, Cisd3, Tprg1l, Gsta2, Pdia4, Nsdhl, Mpc1, Alb, Dusp11, Ugp2,
Rheb, Npm1, Serpind1, Banf1, Mbl1, Cope, Tmem14c, Insig2, Cp, Hmgcs1, Copa, Hibadh, Dio1, Hacl1, Cdc42, Crot, Nudt7, Dsp, Ca3, Hadhb, Amacr, Smad5, Akr1c14, Gck, Hsd17b12,
Gstt3, Rps20, Aldh6a1, Nrep, Csad, Fmo5, Rpl32, Urah, Bkgd, Ibsp, Fmo1, Vps25, Uqcc2, Tagln2, Ccdc80, Pgrmc1, Sephs2, Rps6, Cd63, Msmo1, Slc10a1, Gclc, Atf3, Ubqln1, Sec22b,
Ces1c, Aldh3a2, Gpm6a, Baat, Tubb4b, Retsat, C1qbp, Tram1, LOC498277, Plg, Acox1, Adh1c, Mag, Cldn3, Tob2, Ctsl, Pdia5, RGD1565157, Cisd1, Nomo1, Cib1, Gadd45a, Pck1, Nupr1, Tmt1a,
Fgf9, Glod5, Tm9sf2, Atp5mc3, Hnrnpk, Jun, C9, Clpx, Tmed7, Vdac2, Serpina3n, Cmbl, Ccdc47, Tmed2, Dstn, Rbis, C17h6orf62-ps1, Fabp7, Pnrc1, Fads2, Smim14, Sparc, Inmt, Slc37a4, Selenop,
Tarbp2, Ndufa3, Tmem150a, Kdelr2, Cox5a, Ran, Spcs3, Sdcbp, Thada, Fasn, Timm8a1, Ltap1, Slc27a2, Btg2, Fth1, Wfdc2, Araf, Tsc22d3, Cebpa, G0s2, Uso1, Acta2, Ece1, Alad, Fcna,
Ephx2, Pgrmc2, Hspe1, RGD1561181, Dnajc15, Comtd1, Cycs, Serpina3c, Mif, Sc5d, Snx3, Snrpel1, Adamts1, Kynu, Sec23b, Txnip, Tmed10, Dram2, Enc1, Atp1b1, Echdc1, Cyp7a1, Rraga, Rpl23, Nedd4,
RGD1565889, Cept1, Psma6, Tat, Ahcy, Ldha, Apoe, Prdx1, Lyve1, Slc16a1, C1qc, Acsl1, Ndufb7, Nlgn2, Sptbn1, Ehhadh, Sub1, Gstm1, Gsta3, Ifrd1, Pgam1, Cyp2c11, Crem, Pnp, Mrps25, Slc38a2,
Hrg, Nudt4

Set: Cortisone-206 mg/kg in CMC-Rat-Liver-5d
